Screen: Cell-essential genes in JHOS-4
Species: Homo sapiens
Database: BioGRID ORCS
Description: To identify gene hits at an FDR < 0.05, ORCS estimated FDRs for the CERES Avana dataset using customized gold-standard positive and negative sets of genes. The custom positive set included genes essential in at least 90% of cell lines in both the CERES Avana dataset (PMID:29083409) and the 10 lines included in Bertomeu et al. (PMID:29038160). The custom negative set included genes essential in zero cell lines from one of the two datasets and in <=10% of the other dataset.
Cells: JHOS-4 (Ovary Adenocarcinoma Cell Line)
Setup: Timecourse, 21 Days
Phenotype: cell proliferation
Library: Avana (CRISPRn, knockout, Cas9)
Format: Pool, negative selection
Genes scored: 17670
Analysis: CERES
Hit criterion: Score.2 (FDR) < 0.05
Study: Meyers RM (2017), PMID 29083409

Hits (2024):
SMU1, SNRPD1, POLR2J, RAN, DYNLRB1, PSMB3, POLR2L, PSMA6, EEF2, CDC123, YARS1, PSMA1, SNRPF, SARS1, YRDC, SF3A1, POLR2E, PSMD7, SS18L2, RPL37, PPWD1, PHF5A, PSMD14, PSMB5, PRPF19,
CCT3, TBC1D3C, LSM2, ESPL1, ETF1, SNRNP200, PAFAH1B1, ATP6V1F, NUDT21, PSMA3, BUB3, KPNB1, GINS2, NCBP2, WDR82, POLR3A, ATP6V1B2, TUBB, WEE1, ATP6V0C, VPS25, ANKLE2, RNGTT, HSPA9, DBR1,
PSMA2, FARSB, CHEK1, INTS11, TRMT112, EIF2S1, PSMB6, RRM2, CHAF1B, POLR3H, VCP, RUVBL1, MMS22L, NEDD1, RCC1, DTYMK, AIRIM, RPL12, COPB1, LUC7L3, HNRNPK, XAB2, SNRPB, SF3A2, AARS1,
MIS18A, RPL23, PSMB4, RPS13, CDC45, PDRG1, DTL, CDK7, RPS6, RPS20, NUP43, SNU13, UTP4, RFC2, SF3B3, UBTF, BUD31, DPAGT1, UBL5, KIF11, RPA1, MASTL, RRM1, NIP7, DDB1,
PDCD2, PELP1, SRSF2, RPL11, POLR2I, UTP15, RPS29, POLR3K, DHX15, PRPF8, COPG1, POLD3, SPC24, SOD1, SF3B5, LRR1, NELFB, DONSON, PCNA, CDK1, DNAJC17, BRF2, PRPF31, POLR1C, CLTC,
WDR18, COPS6, RPL4, TRAIP, CIAO3, MAK16, SNRNP25, ERH, RACGAP1, NCAPG, SEPHS2, SF1, PRELID1, RUVBL2, LYRM4, PFDN2, SNAPC5, SRBD1, RPL19, COPB2, SNRPD2, GTPBP4, RPS11, TXNL4A, COPA,
ATP6V1G1, RPP21, USP5, CDC16, YJU2, SNRPA1, PUF60, PRPF38A, CDC27, NSF, HSPE1, TCP1, SF3B4, LSM7, SDE2, KIF18A, XRCC6, DUT, MAD2L2, CENATAC, POLE, METTL16, SMC2, WDR43, ATP6V1A,
RPS15A, CDCA8, TOP2A, XPO1, TARS1, SAE1, POLR2B, SNAPC1, ATP1A1, TRAPPC3, CHAF1A, INTS9, GUK1, CHMP6, RBM22, DDX49, LONP1, TSR1, SUPT6H, DHX37, MTREX, TIMM10, POLR2A, ZMAT5, CDC20,
SBNO1, OSGEP, INTS3, PWP2, ALDOA, RPLP2, RPAIN, GGPS1, LSM8, ARL2, MCM7, CDC23, AURKB, NUTF2, PMPCB, PRIM1, SNW1, U2AF1, DHDDS, CARS1, PSMA7, MTBP, YKT6, NEDD8, SNAPC3,
DCTN5, TXN, GPN2, CENPW, TUBGCP2, LTO1, TRRAP, RPL18, CCNA2, ECT2, ATP2A2, MED8, RPL35, BIRC5, TANGO6, CDC5L, WBP11, SPOUT1, POP5, ARMC7, HAUS5, ZNF830, BUB1B, PSMD4, PSMG4,
PHB1, CKAP5, PSMA4, UBE2N, SOD2, NUP85, BUD23, URB1, RPA3, FAU, TBC1D3H, FEN1, GTF2A2, PPP1R12A, POLR1A, RPL9, PMPCA, TNPO3, ANAPC11, NMT1, RPL10A, ELOB, MYC, CNOT3, RPL27,
THAP1, ANAPC4, RNPS1, NACA, POLR3B, RPL14, EIF3CL, MCM5, RAE1, POLE2, TIMELESS, CCT4, PLK1, PPP2R1A, ATP6V0B, GPN1, CHMP2A, DHX33, PSMA5, ZMAT2, RBM8A, TTC27, ACO2, EIF3I, DHX8,
WARS1, RPS16, CSE1L, CIAO1, CRCP, RNPC3, RPS9, MED11, SACM1L, MTOR, SRSF3, DNM2, WDR77, DDX55, CDK9, UTP20, EIF3A, ARIH1, TAF1C, DYNC1I2, NFS1, CHD4, KARS1, THOC7, PRPF6,
TBCB, ADSL, HAUS1, CENPK, DDX42, ZPR1, SNRPG, NUF2, SNRPE, SSU72, PPP4C, SNRPC, PPIL4, EFTUD2, WDR5, CNIH4, RBM25, EXOSC2, NAA50, OIP5, TFRC, NUP133, TRAPPC1, CFAP298, CTCF,
SNAPC2, TRAF2, SFPQ, IMP4, HDAC3, RPL7A, SRSF7, ECD, EIF5, ANAPC2, CCND1, RBM14, EIF3B, CSNK2B, PRC1, COPS8, RSL1D1, NOP58, AFG2B, RACK1, PRPF38B, SLU7, VMA22, NARS1, RRP12,
SAP18, UBE2M, SRRM1, CPSF4, NCBP1, CAPZB, TRNT1, RPLP0, CDC7, HINFP, TAF6, DYNC1H1, PCBP1, RPL17, DDX54, MED30, HYOU1, PTPN23, ISCU, IARS1, COPS3, RPL3, ACTR8, LETM1, NOL10,
ACTL6A, CDIPT, SMG1, NIFK, KRR1, NDOR1, TONSL, NUP93, CPSF1, FBL, ALG2, SRP14, EIF1AD, ST20-MTHFS, KANSL3, RSL24D1, TUT1, ROMO1, RPL24, SMG6, IMP3, SEC61A1, MCM6, CIAO2B, RABGGTB,
RPL7, HNRNPU, SNRNP40, RIOK2, WDR74, PHB2, PPP1R8, GARS1, SAP30BP, FOXD4, INCENP, ORC6, SLC39A7, CENPN, RPL8, U2AF2, SF3B1, MVK, WDR55, TINF2, TUBG1, ELL, HNRNPM, CLP1, CLNS1A,
PRMT1, EIF4A3, BANF1, WDR75, RPA2, RRN3, RABGGTA, AP2S1, RPS2, UBC, FBXO5, EIF2B2, RPL37A, SNF8, TRIAP1, CMTR1, RTCB, GAPDH, PGD, WDR12, NMD3, TEDC1, RPS17, MNAT1, FAM25G,
GINS1, HNRNPC, SNRNP27, EXOSC6, CFLAR, HSPA5, CEP43, AHCY, RPS12, EIF3D, ALG11, XRN2, SENP6, MCM2, RFC5, ISY1, WTAP, DDX10, CWC22, FDXR, PSMD6, SRP54, POLR2C, SUPT5H, RPS27A,
TARDBP, RANGAP1, SEC13, MDN1, EIF3G, COPS5, NAE1, TSPYL5, ACTR6, QARS1, PRMT5, PAM16, NUDC, GMPS, RAD9A, POLD1, RBMXL1, SON, UROD, EEF1A1, GEMIN5, RFC3, RPS18, CPSF2, CCT2,
PSMC5, IARS2, NOP2, BYSL, PHAX, GTF2B, NAPA, ATP6V1E1, PSMD13, RFT1, RNMT, SEPSECS, POLR2D, PCID2, GTF3C6, PCBP2, EIF2B3, DHPS, RPL18A, POLR2K, TOP3A, TRAPPC11, ILF3, PSMC3, SPC25,
TOMM22, METTL14, NUS1, RPS28, YARS2, EIF5A, RMI1, HARS1, RBM48, KAT8, EPRS1, FCF1, RAD17, PSMB2, CDC40, PPP1R7, NOB1, INTS6, PES1, POLR3F, MARS1, RPL27A, SEH1L, KIF23, BRD4,
PPA1, SNRNP35, RPS19, GRPEL1, CHERP, GINS4, PAK1IP1, SBDS, VARS1, SASS6, PIK3C3, RPS24, GPN3, TPI1, IPO13, DDX56, MCM4, THOC5, NRF1, PABPN1, MRPL21, PFN1, AP2M1, SLC7A6OS, EXOSC4,
NUP205, MRTO4, INTS1, NXT1, PPP1R10, VPS28, NSMCE1, USP36, NOL9, PLK4, POLR3D, COPZ1, RPL31, RPL32, PSMD3, GSPT1, MAT2A, RPS25, CPSF3, CENPT, PRELID3B, GNB1L, RPLP1, PSMB1, MED22,
ARCN1, SMC4, ANKRD20A2P, RBBP5, NDC80, HNRNPH1, SHQ1, CRNKL1, WDHD1, NOL6, UBE2L3, RPS8, ALG14, POLR2F, EXOSC5, PPIL1, ZNF207, NOC3L, CTNNBL1, GTF2H4, MIS18BP1, VMA12, RBM39, NVL, TOPBP1,
CUL1, TIMM44, ACTG1, SART3, NRDE2, DMAP1, TOE1, PFDN6, ALG1, PMF1, SNRNP70, GEMIN6, LSM6, CDC37, FANCM, CACTIN, PDCD11, PRPF4, TBL3, INTS7, VPS37A, EIF3E, SMN2, AQR, KRI1,
MIS12, DCTN6, UBA2, VHL, UBR4, ARMC5, RBBP4, PSMG3, ACTR2, RPP30, FANCF, ZBTB11, POLR2G, FNTB, SNAPC4, IPO11, IPO7, PSMD2, DDX24, TFIP11, TUBGCP4, TAMM41, DAD1, PSMC1, PKMYT1,
SRSF11, NELFA, LIG1, ESS2, CIP2A, SDHB, DDX41, SF3A3, RPL5, RPS14, TRAPPC8, RPAP1, SRP68, RAD51D, RMP64, UTP3, GRB2, RAD51, RPS23, ABCE1, HSPD1, NUP88, GMPPB, SMARCB1, RPL23A,
NUP214, RPS3, COPS4, TBP, PPAN, NOP16, UPF2, WDR7, AHCTF1, UBE2I, COASY, KRABD5, SYMPK, SETD1A, AURKA, RTF2, NOP56, RBM28, PPP1R2, INTS5, MAGOH, PKM, TPX2, FANCG, EWSR1,
GJA3, IPPK, UBA3, H2BC11, CHMP7, RPP40, DARS1, VMP1, SUPV3L1, CCNK, YJU2B, RPN1, GTF2A1, NXF1, H3C15, RPS5, CRKL, DDX23, ILF2, TRAPPC4, POLR1B, FDPS, WDR70, HAUS3, CHMP5,
GLE1, PI4KA, ERCC2, TOMM40, EXOSC8, CDT1, EXOSC10, NLE1, EIF3F, ZBTB35, INTS14, CCT5, GTF2E1, MSTO1, POC1A, EIF2B1, PSMC6, RPS3A, RBM19, ELAC2, HMGCS1, DNLZ, ANAPC1, SMC5, NAT10,
TELO2, TMED2, NUP62, CCAR1, PSMB7, EMC3, UPF1, EP400, PGM3, BDP1, IK, HIRA, MARS2, TUBGCP3, SDHA, CCNH, POLR3C, NPAT, ZNF559, SF3B2, SYF2, PAXBP1, RBM17, GBF1, THOC1,
SMC3, FERMT2, HAUS6, SNIP1, TXNL4B, XRCC3, DNM1L, DDX18, ATR, RPL36, GNL2, TTI1, MFAP1, NOP14, NUP160, PSMD11, LSG1, GTF3A, RGPD6, CDC42, MED18, ATF4, RPP14, DDOST, MMS19,
ZCRB1, NUP98, PLA2G10, PREB, RPF2, EMC7, FARSA, SRSF1, IPO9, TTK, PABPC1, ATP5ME, JAZF1, H2BC13, RPL38, MRPL33, ELP5, ZNHIT2, PGAM1, NSA2, BANP, UQCRH, DNAAF10, NAA15, DNAJA3,
CMPK1, MAD2L1, PSMD1, ZC3H8, SEC16A, MED6, SNRPB2, TERF2, TIMM9, TLN1, ASF1A, CCT6A, PRPF3, H2AX, NAMPT, ATP5MF, KIN, PPIE, THG1L, MCM3, TIMM13, U2SURP, ELP6, AFG3L2, SLC25A28,
INTS15, CHCHD1, IMPDH2, TSG101, DNAJC9, CEP131, TBCC, EIF6, MTPAP, BMS1, POLA2, SEM1, DSN1, ICE1, RPL26, SLC25A3, CWC27, RPS15, EEFSEC, MRPL15, MCM3AP, URI1, RCL1, DDX47, ICE2,
USP8, SNRPD3, COPE, GTF2H2C, RBBP8, TTI2, USPL1, PPP6C, UFD1, ATRIP, HJURP, CDC6, AFG2A, HEATR1, EIF4A1, MRPS23, GTF3C2, TGS1, AQP7, DDX51, SRP72, TMED10, NOC4L, PSTK, TUBGCP5,
RBM18, TMED7, NOL7, H2BC4, HYPK, CTDP1, ATP5F1D, NUBP1, PELO, DNAJC11, TMA16, NPLOC4, SART1, MRPS21, NOP10, PSMD12, CSTF1, DDX11, MRPL4, RAD21, EMC1, TOMM20, SYS1, ATP5F1B, UBAP1,
NUBP2, CHMP3, PSMC2, SRP19, ENO1, SRRM2, CENPA, TRAPPC5, RPL15, ELP1, HMGN2, MED1, HSPE1-MOB4, TPR, WDR48, OGDH, BORA, INTS2, SMG5, SDHD, BRIX1, METTL3, TUBE1, LSM3, CYCS,
MVD, YEATS4, SSRP1, POLR1F, GFER, UBR5, POTEG, SDHC, EIF4E, VIRMA, MYBBP1A, POLR1H, HAMP, RPAP2, CHCHD4, PSME1, DCTN2, MED4, GTF2H1, CINP, PSMG2, RNF4, PTPA, RBBP6, CCT8,
OR1J1, HNRNPL, PRPF40A, VPS13D, GET3, POLR1E, TARS2, MYBL2, CHTF8, LSM4, TMEM165, AKIRIN2, H2BC14, MEPCE, NHP2, TAF7, TBCA, MRPL10, CIAPIN1, CEBPZ, DLD, INTS10, ANLN, ELP3, PAF1,
RRS1, FMC1-LUC7L2, HSF1, DOHH, RBAK-RBAKDN, MRPL18, FXN, SRFBP1, TEX10, SRP9, ANAPC13, ETFB, HUS1, ZNHIT3, RPL13, RPTOR, CDCA5, LCE1C, TSEN54, TAF8, MPHOSPH10, MLST8, SF3B6, PPIH, REV3L,
POLD2, NUCB1, ZNG1B, TICRR, SRSF10, BRF1, DNAJC8, HGS, GGTLC2, YY1, PMVK, ARGLU1, ARF4, LRRC37A3, KLC2, PPIL2, NAA20, EPN3, TMEM258, POLR3E, ZNF492, BRCA2, PGS1, PSMG1, ANAPC15,
BCLAF1, ADAT2, DPH3, ZFP90, ISCA2, TICAM2, GOLGA6A, SPRTN, TMED8, GEMIN4, EXOC4, PPARGC1B, GPX4, PLRG1, VPS41, DHX16, STRIP1, TUBA1B, DDX20, STIL, TOP1, PRKRIP1, INTS4, CHORDC1, SEC61G,
NBEAL1, MRPL45, XRCC2, WDR24, UTP18, MRPL27, PNPT1, SPCS3, NFYC, NUP107, NELFE, PITRM1, TUBA1C, TAF10, URB2, GRWD1, EBNA1BP2, SRRT, HSCB, EIF2B4, AMD1, NDUFAB1, LARS1, NSMCE3, C9orf78,
PRRC2A, FAAP24, NUDCD3, LRPPRC, TAF1B, POP1, GTF2H2, HMGCR, RPIA, MRPL43, PPP1R15B, ATL2, MRGBP, EXOSC9, ZNF574, EARS2, GPS1, XRCC5, RBX1, CPSF6, PTPMT1, MRPL57, NOL8, XPO5, AGAP6,
EEF2KMT, CDC73, SMNDC1, TEDC2, NCAPD2, RANBP2, STRN, ZBTB17, EIF4B, EIF2B5, RPE, GTF2E2, GET1, TUBB8, RARS1, MED17, SKA3, SUPT16H, SNUPN, SGO1, POGZ, TRIM37, STX5, TFDP1, KRTAP5-7,
C1QBP, H2AC13, RPL36AL, H2BC6, LCMT1, MED9, EEF1G, KTI12, PPIA, CNOT2, WDR3, FANCL, CNN2, BUB1, CHMP4B, PYROXD1, ISG20L2, GLRX5, BAP1, NRBP1, RNF20, WNK1, RPL34, THOC3, RRP7A,
IGSF3, RPSA, FANCC, RPL17-C18orf32, OR5K2, NELFCD, RNF14, UTP25, TTF2, GOSR2, EIF4G1, ATP5F1E, OR7D4, SKP1, SEC63, METAP1, UQCRFS1, SPATA31A6, PTBP1, FIP1L1, NFYB, COX7C, ATP6V1H, TTC4, CUL2,
FAM86B1, CENPE, ANAPC5, RAD51C, TP53RK, ZCCHC9, KANSL1, UQCRC2, GTF3C5, ACIN1, VEZT, LTV1, CENPH, KIF14, ZNG1C, ZSCAN20, ACTR10, ALG1L1P, GNL3, EAF1, MRPS16, KATNB1, CTBP2, GMNN, MFN2,
KCMF1, KRTAP4-2, NPIPA1, PPP4R2, LINC03124, RPS7, FZR1, GAK, ARRB1, GTF3C4, RRP15, CRLS1, RNF40, TPP2, SURF6, COX17, POLR2H, NUP153, TUBD1, MRPL16, CCDC86, POP7, ADAT3, ARPC4, MED28,
C19orf53, NUCLEOLIN, CDK2, PFDN1, DNMT1, PPP2R3C, EXOC3, LENG8, BOP1, MRPL55, BET1, RPL7L1, CAMLG, PDPK1, MRPS34, NKAPD1, KAT5, ATP2C1, COG3, ILK, METTL17, ARHGEF7, STX18, NSRP1, MRPL39,
GINS3, NOP53, PPP1R11, KDM2A, MRPS6, OR2T3, PWP1, NOC2L, H3-3A, RIOK1, LURAP1L, H2AC12, IFITM3, CIT, PSMC4, DIS3, SDHAF1, INTS8, CARS2, SCAP, MRPL2, ZWINT, ARF6, USP37, EIF4G2,
TSFM, RPF1, GTF3C1, AARS2, RNF168, TAF2, TIPIN, COQ4, GSTT2B, PYM1, EXOSC3, EXOSC7, GALP, PDAP1, YBX1, OR1E2, DENR, CCNB1, RPS27, RPL41, DOLK, EIF3H, CTDNEP1, ESF1, ERCC3,
UTP11, RABIF, DDX59, COPS2, PTK2, NMNAT1, DHX9, ATP6V1C1, DHX38, ACTR1A, WDR73, HAUS4, ST20, ZNF317, CCDC59, MRPL53, PTCD3, PPY, ATP5F1C, NUP42, FIS1, TIMM23, SYT1, UXS1, CHMP1A,
CCP110, SUMO2, CNOT1, CFD, NOL11, SERBP1, RTTN, 729574, EIF3M, RPL28, ITGB7, ABCF1, KANSL2, INTS13, RTRAF, CNOT9, CEP192, ATP5PB, MRPS27, PARS2, IFT70A, FAM133B, MRPS5, PALB2, VRK1,
FTSJ3, FUS, PPRC1, CDK11A, H2AC14, DDX19A, SPTLC1, BCS1L, BRPF1, ATXN7L3, MRPL41, HEMK2, SSBP3, CTR9, CFAP20, RPS19BP1, TBCD, SLC7A8, POLQ, CENPP, CWC25, CYC1, GEMIN7, HOXD13, XPR1,
PPCDC, RRP1, NOTCH2NLA, SDC1, STARD7, MOG, POU5F1B, CYB5R4, NOL12, ZC3H18, EEF1B2, CDC26, GTF2H3, YAE1, H2AC20, INS, MRPL14, PC, RFWD3, DDX46, CYP2A13, KRT18, OR1D2, EMC4, PMM2,
SUPT4H1, SRF, PCYT1A, LSM12, TOR2A, SUPT7L, MRPS24, GCN1, SFSWAP, CSTF3, BCL2L1, MRPL49, ADSS2, SCFD1, GLMN, DCTN3, VARS2, ZNF382, TAF1A, TFB2M, FANCI, SPCS2, UQCRC1, CDCA3, NAA25,
MRPL38, SMC6, OTOP1, AIDA, ORC5, MXRA7, NCOA4, GNPNAT1, DDX6, COG4, KIDINS220, VPS51, RPL6, CLCC1, DDX27, MON2, NOM1, PARD6B, RAB10, TUBA3D, TIMM29, TUBGCP6, H2AC6, FLII, SLC35B1,
WBP1, NSL1, LIN9, MED21, RPAP3, CWF19L2, DIMT1, DDX19B, ORC1, NFRKB, ATP6V1D, MRPL35, UTP6, BRD8, GAR1, MYADM, NBPF3, NOP9, MKNK1, GOLGA8K, NDUFB4, SRCAP, PFDN5, API5, ATP6V0D1,
TBC1D3B, PTPN11, TMSB10, ZNF254, BCAR1, EGLN2, NCKAP1, OLFML3, GYS1, DHX36, USP14, WSCD2, DDX39B, RBM4, PISD, CENPS, SNRNP48, LIAS, SAP130, RCC1L, HAPSTR1, NUDT4, NF2, TAF6L, LARS2,
FBXW11, ZFP69B, FAF2, TTC1, RPRD1B, RNF5, URM1, ELOF1, NUP155, TADA1, NPIPB5, THAP11, SRSF6, LSM5, GGT1, MRPL12, MRPS14, SLC39A5, COG2, DICER1, KDM8, SAMM50, PAX8, RSRC2, COA7,
RPN2, SKIC8, KCNC3, MRPL34, ZNF284, WDR26, POLG2, TMEM41B, TRNAU1AP, MEAF6, RFC4, TERF1, TPT1, CBX1, MECOM, TNNT2, ZIC2, FGF10, HAUS8, TMEM242, MED26, UTP23, RRP9, SNRPA, OR2M3,
XRCC1, DR1, SPTSSA, CUL3, INTS12, RANBP1, ASB4, MRPS12, SUGP1, NCAPD3, ETAA1, MRPS10, H2BC3, HSD17B12, MOCS3, ARGFX, TAF5, SCAF1, STRAP, CLASRP, ENY2, USP1, MRPL24, GFM1, CTPS1,
SIN3A, ARHGAP29, ZNF468, H2BC10, PI4KB, TFAM, COX6C, H2AC4, PNKP, MYO1H, EFL1, UBA52, EXOC7, RPP38, GTF2I, NPHS1, MRPL36, NAF1, ATP5F1A, ZNF816-ZNF321P, HCRTR1, PCM1, OR2A1, CELF1, NOLC1,
ALYREF, OR6F1, ZNF442, POLE3, DPH1, ZNF763, TUSC3, YTHDC1, MTG2, SMARCE1, TADA2A, LSM11, NAA35, ZNF253, WDR25, FANCE, RAD18, NSMCE2, RUMY2, MIOS, BUD13, NCAPH, SRPRB, OSTC, MRPL17,
NUP35, METAP2, CENPC, SGF29, SSBP1, RAC1, TSC2, XRN1, FAAP100, TRMT5, CCDC174, DLST, UBXN4, DBF4, ITGAV, NDC1, IFITM2, KRTAP5-9, NFATC2IP, ANKRD36, MED20, FBLIM1, MRPL13, MRPL54, KNL1,
GTF3C3, NPEPPS, RTEL1, SLC25A10, LIN52, CHLSN, NPIPA5, CCDC12, BTF3L4, MRPL32, HLA-C, FAM32A, SUPT3H, ELAVL1, AK6, OPA1, SMUG1, MINDY2, RHOQ, MCRS1, PXN, TPRKB, PPAN-P2RY11, SDAD1, ADAR,
MCMBP, FDX2, PSD4, SRPRA, LAMTOR4, NDUFS5, ZFC3H1, ARPC3, MRPS22, FAM120A2P, YPEL5, CXCL14, PLEKHG3, TRIM49C, POLRMT, MICOS10, RAD52, UBE2H, PPM1E, EIF1, DEK, CSNK1A1, SMARCA4, UQCRB, MIIP,
DSCC1, H2BC15, EFR3A, GPI, UFM1, EXOC5, CEP152, SSB, ELP2, SARS2, PDCD5, MED7, PLEKHN1, SMG7, ERAL1, INO80, DROSHA, NUMBL, BTAF1, ARID3A, TNFAIP2, CAP1, E4F1, OR1J4, DAP3,
RHEB, VPS37C, SDHAF2, TIPRL, CRIPTO, SYT5, LSM10, SPDL1, CHGA, ARL4D, MAEA, HSP90B1, TUBA1A, TRIP13, ABHD11, MRE11, YEATS2, NCAPG2, MRPS11, MRPL23, KCTD10, RNASEH2A, RARS2, ACTB, FANCA,
ASS1, KLF7, CCDC9, PRORP, PIK3R4, WAC, FDFT1, LSP1, BRAT1, BCAS2, PNN, SLC2A1, MRPS7, ZRANB2, OR7A10, KRT10, KRT2, AAMP, ASH1L, MRPS18B, TSLIG3C, MST1, OR8D1, YAP1, COX5A,
TGFB1I1, CDRT15P3, APC, MED10, ARMC6, MED27, H2AC18, MRPL20, STON1-GTF2A1L, DDX1, ERBB2, WDR1, KLHL11, DDX5, SCNM1, FNTA, MCM10, COX10, UGP2, SKP2, ACLY, UBE2T, SEC61B, COX5B, RTF1,
HELQ, PRDM10, DCPS, RBM27, PPIAL4G, MRPS2, QRSL1, NOS1AP, WDR46, WHAMM, PCF11, DPY30, CHTF18, RPS21, OR2T29, CDK4, AGAP5, MAPRE1, AATF, ZC3H4, PPP1CB, NDE1, EXOC8, TRMT61A, ZNF676,
REV1, ZC3H10, RBM42, H3C13, UBA5, TSEN34, PABPN1L, PRDX1, SPTLC2, RHNO1, TMEM170B, TIMM22, NAGLU, RAD1, OR2T4, TRA2B, NOPCHAP1, GTF2F2, USP39, ANKRD11, HARS2, WDR33, SLBP, TRIT1, SUZ12,
SLC9B1, SARNP, ATG9A, CEP68, ANAPC10, LEMD2, GPR17, CCT7, RNASEH2C, IYD, SIGLEC14, JHY, MRPL3, MRPS25, ORC3, RAD51B, ZBTB4, REXO2, TKT, KRT17, MDC1, PSMD8, OR4N2, H2AC7, UQCC2,
TXNRD1, SPDYE2, GSTA2, CYFIP1, CPNE7, FMO1, CCDC74B, RBM33, HSP90AB1, TBCE, DLG1, PNISR, SAMD4A, ARPC2, ZNHIT6, PSG8, FOXD4L6, SMARCA5, VPS35, CTU2, GSDMA, MRPS35, BTBD9, PDCD7, MRM2,
CORO7-PAM16, TSEN2, OR4F4, OR2T5, SLC4A5, NSUN4, PEF1, FCHO2, ZNF335, MRPL28, DDX21, MRPS9, MTRNR2L8, HECTD2, FUBP1, WBP1L, CPAMD8, KIF27, TNPO1, COG8, FAAP20, ALX3, NASP, GOLGA8R, TRPV3,
PTCD1, CLPS, E2F6, RBM5, SLC7A5, ERICH6B, EPOP, PRCC, THAP12, PHF12, GDA, MRPL22, CCDC144A, KNTC1, PPA2, FNBP4, STIMATE-MUSTN1, KRT8, PPP2CA, ACTR1B, CACNB3, DHODH, UMPS, ZW10
